Organism: Homo sapiens
Source: Harmonizome dataset NIBR DRUG-seq U2OS MoA Box Gene Expression Profiles
Set type: drug perturbation
Association: gene-drug perturbation associations by differential expression of gene following drug perturbation
Measurement: gene expression by RNA-seq

Increased expression (2):
COX7C KRT18

Decreased expression (1):
- SAFB2 (scaffold attachment factor B2)

Gene set: BB-52-UP66_0.01uM
Dose=0.01uM, Bopindolol, beta1-Adrenoceptor Antagonists targeting ADRB1 (Novartis, 44112)
Link: https://pubchem.ncbi.nlm.nih.gov/compound/44112
